Signature: CISPLATIN
Species: Homo sapiens
Database: PTMsigDB
Category: sites that change under a treatment, curated by PhosphoSitePlus

Proteins with sites that go up (8):
- RELA (RELA proto-oncogene, NF-kB subunit): T505 up; PMID 16424027, 21737676
- CDK1 (cyclin dependent kinase 1): Y15 up; PMID 15964826, 19683496
- MAPK1 (mitogen-activated protein kinase 1): T185 up; Y187 up; PMID 20215522, 24269888
- MAPK14 (mitogen-activated protein kinase 14): T180 up; Y182 up; PMID 17292828, 17380123, 19783996, 24269888
- TP53 (tumor protein p53): S15 up; S20 up; S46 up; PMID 10958792, 15897882, 17535811, 16377624, 11861384, 17380123 and 2 more
- MAPK3 (mitogen-activated protein kinase 3): T202 up; Y204 up; PMID 20215522, 24269888
- BAD (BCL2 associated agonist of cell death): S75 up; PMID 16540661, 11085518, 21849418
- CHEK1 (checkpoint kinase 1): S345 up; PMID 14681223, 27246979

Proteins with sites that go down (1):
- BCL2 (BCL2 apoptosis regulator): S70 down; PMID 15026553, 16738310
